Organism: Rattus norvegicus
Source: Enrichr library TG GATES 2020
Set type: genes differentially expressed in rat or human cells and tissues after a compound
Resource: https://toxico.nibiohn.go.jp/english/

Genes (1615):
Nup155, Thumpd3, Spink1, LOC501038, Chmp4c, Smc2, Dnajc9, Psmb5, Fbxo27, Gtf2f2, Bbs12, Rassf1, Tsc22d1, Psmc3, Mex3b, Gpld1, Afp, Aurka, Lyz2, Atad2, Reck, Khnyn, Gsta4, Pxdc1, Syncrip,
Sash1, Hibch, Stk40, Tmem161b, Dut, Asns, Cars2, Mfsd6, Impact, Impdh2, Ncapg2, Ppid, Noc2l, Vav2, Pld1, Rbm17, Krr1, Trim5, Slc2a5, Tsc22d2, Ctdsp2, Mbd3l1, Trmt10c, Cdt1, Nr1i3,
Polr3e, Med7, Ptprf, Mybl1, Fam13a, Ddx27, LOC102552343, Mtf2, Txn1, Bbln, Hlcs, Exosc1, Tgm2, Wdr89, Magix, Myo1b, Mospd3, Gnat3, Slc22a5, Fam216a, Abhd2, Nup107, Csgalnact1, Psmb4, Usp20,
Adamts7, Fitm2, Mapkapk2, Mcf2l, Fastkd2, Jmjd6, LOC102546766, Golm1, Foxa1, Ube4b, Ppcs, Stat2, Insig2, Setd4, Trub1, Kxd1, Fen1, Nat10, Pnrc1, Akr7a3, Utp20, B3gnt2, Gdf11, Qsox2, Wipi1,
Gas5, Ppp2r1b, Adamts1, Dtx3l, Ttc3, Bzw2, Cdca7, Rnps1, Nap1l1, Emc6, Sri, Slc48a1, Sgk1, Tnfrsf12a, Cct2, Riok2, Snrpf, Prim2, Lcmt1, Ugdh, Esf1, Pbdc1, Dlc1, Cd82, Dnaja1,
RT1-S3, Mrpl17, Mphosph8, Ezh2, Rcc2, Cemip, Gstm3, Utp11, Clec2d2l2, Nup93, Foxa3, Kat2a, Ecpas, Ddx49, Rrs1, Ptgr1, Cct3, Tsku, Arhgef10l, Nup153, LOC102552369, Timm9, Pno1, Simc1, Ptges3,
Rad51ap1, Mical2, Mrps18b, Gclm, Il10rb, Rapgef4, Zfp367, DYNLT1A, Mcmbp, Acot2, Gla, Trim37, Ephx1, LOC102554026, Mtap, Slc25a23, Xpo4, Wdr3, Gtf2f1, Kansl2, Hikeshi, Ppp1r12a, C1rl, Inhbc, Col1a2,
Tcf19, Riok3, Tsr1, Psmd3, Hoga1, Dtymk, Fam32a, Tmem41a, Tsen2, Gsta3, Pcna, Pgp, Ca14, Lgals2, Slc34a2, Nob1, Luc7l1, Pip4p2, Rad1, Sh2d4a, Cct6a, Usp15, Ppp1r3b, Cd81, Cdca5l1,
Arhgef19, Pak1ip1, SMS-PS, Mdc1, Sat2, Eif1a, Snx24, Ccng1, Lhpp, Eif3d, Cybb, Gtf3a, Cacybp, Ltv1, Agtr1a, Qrsl1, Amn1, Rangap1, Sardh, Aaas, Rrp1, Ilf2, Bag5, Gramd2b, Sulf2,
Rnf4, Xpnpep3, Acyp2, Polr1c, Mrto4, Magohb, Tom1l2, Ilf3, Fabp5, Nfil3, Os9, Pygl, Ska1, Cfhr4, Rfwd3, Rffl, Slc27a5, Med21, Saraf, Mettl13, Ybx3, Fbxl5, Id1, Acsl5, Gch1,
LOC102547700, Tma16, Coa5, Mettl14, Ube2k, Mt2, Hsdl2, Rtn4, Fchsd2, Pgrmc2, Fxyd6, Cyp3a23-3a1, Mdn1, Anxa1, Mcm7, C2cd2l, Psmd14, Nkiras1, Plaat3, Dstl1, Zcchc10, Asf1a, Ddx39a, Dck, Foxn3,
Cpa3, Frat2, Raph1, Atp6v1g1, Prex1, Osgin2, Sass6, Chek1, Ctf1, Acp3, Nup35, Mmachc, Kcmf1, Nceh1, LOC684841, Palb2, Kctd5, Cxcl12, Otud6b, Prdx6-ps2, Cyp4f17, Nop9, Cyp2d4, Avpr1a, Stip1,
Btbd2, Daam1, Chd1, Dab1, Pnkd, Mcm5, Anxa5, Pcmtd1, Aen, Abcc8, Gins4, Ccne2, Rnase4, Suox, Ctu2, Eif4ebp1, Macrod1, Mtrf1l, Mid1ip1, Pdgfrb, Slc19a2, Slc25a28, Topbp1, Itprid2, Cdc45,
Cd1d1, Aldh1a1, Gdf15, Ca1, Cyp1a1, Rasal3, Dscc1, Actl6a, Bop1, Slc26a1, Psph, Btg1, Nudcd2, Cyp8b1, Rhobtb1, Zfc3h1, Psma5, Slc22a8, Bnip3, LOC102546572, Grk5, Ncbp1, Tmem209, Nle1, Tnfaip3,
Smagp, Nucleolin, Ddx21, Dnajc21, Tle2, Jun, Cyp7a1, Polr2e, Usp36, Polr1f, Gabpa, Pgam5, Umps, Mdp1, Tmem69, Gjb2, Rexo4, Plaa, Hltf, Tnpo1, Nat8, Kat14, Smim26, Rrp8, Dcakd,
Psma4, LOC102555400, Ptpn4, Ptprb, Tfap4, Acaca, Tm2d3, Pla2g12a, Akr1c3, Nolc1, Zfp697, Extl1, Exog, Znrf2, Colec12, Ahsa1, Ech1, Snrpa1, LOC102546810, Cdc20, Abca8a, Xtbd1, Vnn1, Tasp1, Sfpq,
Usp1, Dhx36, Pigp, Wrnip1, Pde4b, Josd1, Rbl1, Eef1akmt2, Sdhaf3, Irak1, Abcb6, Rrp7a, Evi5, Rad54l, Rad17, Gpr19, Arrdc3, Nars1, Itga5, Gpr108, Dnm1l, Fads3, Emg1, Uchl3, Timm8a1,
Brix1, Nox4, Mak16, Nacc2, Bend3, Tbcel, Pus3, Zfp655, St8sia3, Alg12, Pelo, Tfam, Arhgef28, Eif1ax, Heatr1, Pms1, Mcee, Taf1d, Lnpk, Lin54, Itgb3bp, Utp14a, Mybbp1a, Fam117b, Cth,
Vps26a, Trmt10b, Aig1, E2f1, Nup43, Tubg1, Gpd1l, Psmc1, Acad10, Npas2, Erp29, Vars1, Oxnad1, Eaf1, Plcxd2, Slc1a2, Polr1a, Gmnn, Clcn5, Ptpn21, Abca1, Pacsin2, Cse1l, Snrpa, Poc1a,
Utp3, Actg1, Smad5, Rbbp8, Gart, Pold2, Ercc8, Anp32e, Gclc, Hnrnpa3, Ddx18, Zbtb1, Plpp2, Hspd1, Mrpl12, Yeats4, Tasor2, Serpina7, Ppan, Ugt2b15, Fip1l1, Pld4, Sema4a, Tcp1, Tfe3,
Zfp639, Nrbp2, Tent4b, Fech, Psmd13, Hpf1, Polr3d, Ncdn, Rbp1, Mapk1, Myo1d, Wdr75, Nup160, Ypel3, 2610008E11Rikl, Cinp, Tmem144, Prkaca, Tcerg1, Ndst1, LOC102550824, Foxn2, Tgfbi, N4bp2l1, Zfp703,
Tomm5, Ece1, Adap2, LOC100910427, Odc1, Tmem147, Abca8, Kpnb1, Psmd11, Tpr, Ddx52, Acyp1, Crem, Aimp2, Kntc1, Tppp, Slc20a1, Cetn4, Glyatl2, Gimap5, Smarcc1, Racgap1, Ift25, Ube2o, Btg2,
Riox1, Gucy1b2, Slc2a9, Myc, Abce1, Tsen15, Dus4l, Pes1, Abcf2, Zrsr2-ps1, Ywhag, Il4r, Ctps1, Katna1, Gpam, Echdc3, Tmpo, Nxt1, Synj2, Eif2s1, Tnfrsf9, Ptprd, Txnl1, Cdk1, Cavin3,
Gss, Nup54, Noct, Psmd6, Prps1, H1f0, Rfc3, Rprm, Nmd3, Kynu, Mtrf1, Slbp, Abhd4, Mxd4, Mgat4b, Cutal, Me1, Atp5if1, Lgals8, IGHM, Kif21a, Cep152, Nop16, Apex1, Atrx,
AMD2, Pdp1, Gtpbp4, Hyls1, Wdr43, Cdc27, Ak6, Ppat, L3mbtl2, Rexo2, Sestd1, Gas6, Trmt61a, Tent5a, Tmem140, Mavs, Ccna2, Pyroxd2, Slc22a7, Trim25, Spsb4, Nme6, Etfrf1, Eif3m, Ddhd1,
Nol8, Ccdc91, Gtf2h1, Ddx31, Dapk1, Trib3, Cenpq, Uba2, Kif20b, Slc7a1, Mcpt1, Tstd3, Smarca5, Nr1d2, Plau, Plekhb1, Fads2, Hat1, Aimp1, Steap3, Otub2, Wdhd1, Noa1, Rmnd1, Chek2,
Tpm3, Ddias, Nup205, Sdsl, Ppp2r2d, Mrpl14, Ccno, Smn1, Hmgcr, Por, Pbk, Tnfsf13, Cdo1, Thg1l, E2f6, Zmym1, Fmo1, Sez6, Cdh17, Lgsn, Gars1, Fstl1, Lrrc51, Ddx20, Ifrd1,
Psmc6, Zfp36l1, Tex30, Cars1, Trmt2a, Pola1, Nectin3, Fam149a, Snrpd1, Ephx2, Myo5b, Nsmce3, Otud4, Psmd5, Naa15, Nasp, Tamm41, Mcm3, Rbm27, Faap20, Spc25, Anxa4, Eif3g, Lactb2, Nol11,
Nsd3, Slc4a7, Orc1, Tbce, Ipo11, Snx33, Exosc5, Adprm, Phlda3, Cpne8, LOC100910973, Mcrip2, Ipp, Phf6, SUPT16, Cgrrf1, Cdk8, Irs3, Hnrnpf, LOC102546432, Tnfrsf11b, Lin7a, Anapc2, Prkab1, Ivd,
Idnk, Hace1, Slc6a6, Eef1d, Uspl1, Yars2, Hacd1, Prc1, Smtnl2, Pi4k2b, Ahctf1, Txlna, Pmepa1, Tfb1m, Gstm4, Cela1, Ndc1, Mettl2a, Dcaf8, Slc35b3, Gbgt1, Apmap, Pik3c2g, Wdr46, Pnpla3,
Cidec, Nsfl1c, Tmem86a, Exosc2, Kmt5a, Jam2, Marcks, Rpf2, Als2cl, Arnt, Slc22a4, Ccdc25, Cebpz, Oaf, Psmd4, P2rx7, Kti12, Rsrp1, Dmgdh, Rps6ka5, Hao2, Rrp1b, Serpina6, Arl6ip6, Slc25a33,
Csad, Kif16b, Eci1, Rbbp7, TMEM167, Nol9, Eif1ad, Siral2, Nifk, Parp1, Ccdc80, Rb1, Abcb9, Xrcc4, Kcnj15, Zc3h15, Ipo5, U2af1, Slc16a6, Ethe1, Slc35d2, Drgx, GM14744, Csrp1, Psmd7,
Slc25a15, Cct5, Dap, Psma7, Utp18, Fbxo5, Bmf, Pcgf5, Mcm8, Thop1, Shcbp1, Fahd1, Nploc4, Slc6a9, Mrm3, Nufip1, Ca3, Clip2, Fkbp3, Tmem176a, Trit1, Pon3, Atp2b2, Kin, CGCT,
Psmc2, Txnrd1, Ptrh2, Ubqln2, Pdk2, Slc17a3, Cmtm6, Rab30, Rad18, LOC100912041, Mcm6, Sult1c3, Dlgap1, Ddx28, Atp1b1, Nutf2, Cltb, Smarcb1, Sgf29, Cndp2, Setd7, Tmem259, Rab5if, Siva1, Rab40b,
Tspyl4, Tagln, Fundc2, Adipor2, Aqp9, Gnl2, Lipc, Rrp15, Prmt5, Dixdc1, Tpm2, Zfp568, Plxnd1, Pkmyt1, Srpk1, Phf5a, Zdhhc7, Them4, Ubr7, Nmral1, Srxn1, RT1-T24-4, Tyms, Slc25a20, Entpd5,
Psmd12, Apol7a, Pcgf6, Lrrfip1, S1pr1, Ccn2, Elac2, Chchd6, Cd99l2, Chtf18, Pisd, Bud23, Dpyd, Trim26, Pdp2, Slc66a1, Col18a1, Ipo4, Eif4e2, Hdgf, Sesn2, Igfals, Slc6a13, Zfp143, Tubgcp2,
Dhx30, Usp10, Veph1, Nol12, Scd, Ppard, Jagn1, Ipo7, Lsm2, Ppp1r8, Pmf1, Nsun2, Fgr, Aldh5a1, Dnmt1, Zfas1, Acadsb, Mrpl49, Lsm8, Tmem120a, Hars1, Mturn, Cdk2, Usp14, Creg1,
C4bpb, Timm10b, Pabpc4, Rbm34, Il11ra1, Wee1, LOC102550606, Map3k20, Atrn, Cct4, Gtpbp10, Asf1b, Ahsp, Ube2n, TCPM1, Cyfip2, Sdad1, Gpatch4, Snx16, Ncaph2, Acox3, CCL27A, Sox4, Rhbdf1, Tyw1,
Ifrd2, Lysmd2, Rdh5, Mphosph6, Pdcl3, Dctd, Dclre1b, Cpt2, Ppia, Nip7, Ca2, Cpsf2, Farsa, Zfp266, Rpia, Polr1e, Cpsf6, Nop58, Slc25a37, Qtrt1, Thnsl1, Cul2, Slc7a11, Plk4, C1qbp,
Mdm2, Rpp38, C1h10orf88, Mat2a, Efna1, Pclaf, Atp11a, Blvra, Chordc1, C4bpa, Nup85, Ccne1, Paxip1, Dnajc2, Krt87, Bag3, Cav2, Ca5a, Serpina3n, Aurkb, Uri1, Prnp, Kiaa1671, Irak1bp1, Ripk3,
Macir, Praf2, Rab2b, Rad23a, Abcc4, Pfas, Btaf1, Fam98a, L2hgdh, Ncapd3, Tardbp, Adrm1, Srsf10, Ubiad1, Pim3, Mmgt2, Pter, Mgll, Mki67, Haus4, Zswim7, Mrps33, Fgf21, Eif2s2, Fmo4,
Nop14, Adarb1, Baz1a, Wdr74, Spdl1, Sigmar1, MCHM2, Acss2, Bag2, Bcar3, Abcb1a, Cep104, Cers6, Bcl7c, Tex10, Recql5, Ccng2, Cdk5rap2, Epb41, Slc46a3, Msh2, Ghrl, Rarb, Glcci1, Mad2l1,
Cdkn3, Fam89a, Cct7, Atad3a, Orc6, Ghitm, LOC100911506, Dkc1, Cyp26b1, Gpatch11, Plpp3, Tshz2, Spon2, Polr3g, Rps2-ps10, Tmbim7, Fbxo30, Klhdc8a, Arih1, Zfp385a, Tmed3, Ppdpf, Srsf4, Lamtor3, Tex2,
Aatf, Mix23, Bcs1l, Parp9, Aldh1a7, Plxna2, Fxr1, Haus6, Ppfibp2, Pklr, Cited2, Tbl3, Ccdc107, Bpnt1, Lpar6, Tgfa, Prodh2, Naa10, Timeless, Larp4b, Otc, Slco1a4, Sh3bgrl, Ccdc86, Lig1,
Nr2c2ap, Polr2m, Klrg1, Tbc1d15, Pds5b, Tut1, Vrk1, Hsp90ab1, LOC100909675, Adcy10, Mms22l, C2h4orf46, Mthfr, Mrps2, Hirip3, Slc1a4, Il18bp, Coq10a, Cryl1, Timm21, Nsdhl, Pprc1, Gabarapl1, Aldh1b1, Ap1s3,
Pdxkl1, Loxl2, Zwint, Lima1, Hscb, Dsn1, Mims2, Tial1, Pard3, Elovl5, Rnd3, Hgh1, Psmc5, Prmt7, Phospho1, Atad5, Inhba, C5l1, Iars1, Hsph1, Bola3, Smc5, GM50478, Ugt2b1, Ppara,
Zfand2a, Jrk, Osgin1, Hycc2, Rnf125, Glrx2, Ttc27, Ccnb2, Cct8, Adsl, Arl16, Brca1, Pex11a, Tie1, Akr1b15, Dcp2, Exo1, Tars3, Smim24, Tp53inp2, Cnih4, Stbd1, Il13ra2, Anp32b, Trim65,
H2ax, Atf5, Dpy19l3, Aco2, Mafg, Nif3l1, Tmem62, Arhgap11a, LOC100909491, Zmynd19, Zfp612, Slco1a6, Nr3c1, Cep170, Retreg1, Stat5b, Zpr1, Wdr70, Mtmr7, Mios, Mmgt1, Abtb3, Ubac1, Xpot, Pold1,
Rbm5, Ankrd37, Rrp12, Irf6, Cdc25a, Haus7, Cstf2, Cry2, C1S1, Spata13, B3galt6, Nectin2, Id4, Aldh4a1, Stx2, Slc2a2, GM9833, Adam11, Lrrc47, Nrep, Urb1, Eif3b, Nt5dc1, Tefm, Afg2b,
Mrm2, Prmt3, Cxxc5, Uchl5, Upp1, Cbfb, Nfyb, Melk, Aplp2, Coro1a, Psat1, Taf1, Nopchap1, Ptdss2, C5h1orf174, R3hdm2, Ciapin1, Rtp3, Ect2, Rangrf, LOC100911534, Top2a, Aunip, Tacc2, Psmc4, Timm17a,
Pfdn4, Cdip1, Poglut2, Enc1, Eef1e1, Rmp24, Trpc2, Eif2a, Pla2g6, Mars1, Hmmr, E2f8, Lrp11, Hdhd3, Txlng, Mrpl47, Cyp17a1, Pole, Cldn25, Utp6, Crb3, Fndc4, Xpnpep2, Cdk14, Acot4,
Cyp2t1, Kif1a, Znhit6, Mef2d, Akr1c1, Abcc6, Tomm20, Naa16, Adpgk, Alas1, Rif1, Nop56, C1h11orf24, Psma2, Cep57l1, Cd276, Xrcc6, Kiaa1191, Psma1, Mnd1, Nt5e, Cimap1b, Zwilch, Abcc9, Gls2,
Psme4, Maco1, Pfdn2, Socs2, Cidea, Gpt2, Lsm10, Ppp2r5a, Slc25a32, Psmb9, Cpt1a, Fbxo21, Nrg1, Dhx9, Uhrf1, Dtl, Carhsp1, Cbll1, Psmd2, Creb3, Cks1b, Bub1, Necap1, Klf11, Metap1d,
Casp8ap2, Arpp19, Fam53a, Sik2, Fbxl17l1, Onecut2, EIF3J1, Slco2a1, Pus1, Dctpp1, Riox2, Tmem33, Pm20d1, Gpx2, Pole2, Fga, Nt5c3b, Islr, Bmp4, Dnaja2, Ackr4, Gemin4, Cmss1, Lyar, Zfp664,
Slc43a2, Slc5a3, Pacrgl, Hes6, Hspa14, Slc22a30, Chaf1b, Alkbh1, Thrsp, Pomgnt1, Cenpn, Tubb5, Pvr, Ftsj3, Gpc3, Htatip2, Prpf4, Dbr1, C1h9orf40, Pop7, Xrcc2, Abraxas1, Ldhd, Plek2, Sirt4,
Maff, Chaf1a, Ermp1, Srfbp1, Psmb3, Ablim1, Jcad, Cby1, Snrpd3, Cherp, Cbx5, Stac3, Serpinf2, Ppp1r7, Donson, Gmfb, Ccnd1, Paqr8, Rfc5, Gins1, Nampt, Ccdc137, Xdh, Zbtb5, Trim27,
Bcat2, Tmem97, Ireb2, Tomm70, Acacb, Atf3, Dnph1, Lepr, Dimt1, Lrp5, Sars1, Mgst2, Cstf3, Mphosph10, Abcg8, Psmg2, Snx21, Gnl3, Aldoa, Scaf11, Gldc, Gstp1, Zfyve21, Trmt6, Polr1b, Rpa2,
Cdca2, Zfp770, Slc45a3, Ppp1r14a, Zcrb1, Chd9, Etnk2, Calml4, Psmd1, Akap8l, Rfc2, Galt, Abcc3, Eif2b3, Smoc1, Ola1, Eml4, Zdhhc2, Ppil3, Gm2a, Slc44a4, Supv3l1, Mrpl50, Ano7, Btg3,
Api5, Bbox1, Ufd1, Heatr3, Ggcx, Ube3a, Rnf144b, Exosc8, Grwd1, LOC100910558, Klhl21, Yars1, Dhtkd1, H6pd, Lin9, Serpinb1a, Abat, Bcl6b, Naa40, C5h1orf210, Gpn2, Nlrx1, Pkdcc, Slc35e3, Utp25,
Taf4b, Farsb, Pmm1, Gar1, Upb1, Rnmt, Fubp1, Pdcd4, Bkgd, Stard5, Ciao2b, Tbc1d31, Pusl1, Rell1, Ddx56, Dram1, Ubxn2a, Ruvbl2, Lzts3, Epb41l5, Cmya5, Snx10, Coq8a, Zfp622, Atf4,
Acbd6, Cep76, Shq1, Abhd15, E2f5, Arrdc4, Vcpip1, Rfc4, Wwc3, Rps24, Rcan1, Nudcd1, Adamts9, Yipf1, Xpo1, Trmt1, Utp15, Il2rg, Slc6a12, Tkt, Atr, Dph5, Xiap, Nqo1, Afg3l2,
Sema6a, Timcc, Nadsyn1, Cgn, Hspb8, Nim1k, Gsr, Cxcl1, Sqstm1, Nop2, Gmps, Elapor1, Cadm1, Ube2v2, Acly, Ehbp1, Znrd2, Gbp2, Evi2b, Ralgapa1, Reep6, Rnd2, Gadd45b, Naa30, Kiaa0040,
Pa2g4, Pdxp, Fam174c, Otud1, Ppm1g, Sectm1b, Olr59, Ubd, Fggy, LOC134484068, Mettl16, Alyref, Cwc22, Tle5, Bysl, Gnmt, Me3, Crip1, Unkl, Sesn1, Armc9, Ubap2, Vwa8, Dnajb1, Ndufaf4,
Zfp593, Tp53rkb, Hmox1, Slco2b1, Psip1, Tek, Nup58, Gadd45a, Wdr12, Pafah1b3, Atosa, Uggt1, Lmnb1, Dhcr7, Anxa7, St6gal1, Gulo, Mpg, Cenpk, Hspbap1, Exosc7, Borcs8, Mgme1, Angel2, Cdc42ep3,
Ptgis, Fasn, Gbp7, Mcm4, Gckr, Slc3a2, Utp4, Gstcd, Phgdh, Aarsd1, Igtp, Tk1, Myorg

Gene set: 24hr ticlopidine
